Organism: Homo sapiens
Source: Enrichr library Drug Perturbations from GEO
Set type: genes differentially expressed after treatment with a drug or compound
Resource: http://www.ncbi.nlm.nih.gov/geo/

Up-regulated or higher (381):
CYP1A1, OSGIN1, PTAFR, RYR1, ARL4D, ITGB6, ITPKC, TRIM56, HMOX1, TNFRSF1A, IGFL1, NHS, TRAK1, NPTX2, MALL, ABL1, CYGB, CHST3, AKAP12, ABHD4, FOXQ1, APBB3, SCAMP1, HOXA5, CYP26B1,
ECHDC3, SEC14L1, VASN, PLAT, SEMA3F, CAB39, DOCK11, JUNB, EFL1, TMEM40, PLEKHO2, FAM20C, SOX7, MN1, SHISAL1, HRCT1, KCNS2, OSR2, LOC283357, CITED4, HIF1A, CDA, SPIRE1, PINK1, CEL,
KRT13, SLC45A4, HR, GRAMD4, LAMB3, ATP2B4, GRB7, ALDH1A3, TUBA1A, KLK10, FBLIM1, PAQR7, ULBP2, NIBAN1, ASB1, CASTOR1, KIF26A, KLF4, SLC1A5, TMEM79, MFSD2A, G0S2, GSE1, LRRC8A, FOXO1,
INSIG2, PNPLA8, BCL3, C1QTNF5, ACBD3, PDE2A, PADI3, EGLN1, TGIF2, COL16A1, GPCPD1, CD14, ID1, SMIM3, TFCP2L1, DUSP10, RGCC, SULF1, NGF, ZBTB21, WEE1, ZNF462, SPTLC2, MTSS1, LMO2,
CGN, LBH, SDR42E1, SRXN1, RTN4R, THBD, SHE, CMIP, SPATA2L, CHRM3, SLC4A7, PRR5, ARHGEF28, AFAP1L2, HES1, WSB1, TXNDC11, TSPAN1, ASAP3, ZSWIM6, HAS3, HBEGF, NANOS1, KLHDC9, G6PD,
FTH1, UPP1, ANOS1, SH2D2A, BAG3, S100A3, SERPINE1, RFX2, ADGRF4, TRIM6, LOC346887, DDIT4, RFFL, FOSL1, TNFRSF10B, CYP1B1, MAP3K21, PLXNA2, RNF44, HCAR3, CHST7, MOCS1, HIVEP2, CDC42SE2, C2CD2,
CLDN11, FAM110C, DENND6B, TLE3, CLDN23, ZFP36, USP2, HAUS7, HSPG2, FHL2, IL6R, MAFF, LMCD1, CEBPB, SNN, PIM1, CAMK2G, ABTB3, LOC100286909, AMOTL1, AKR1C2, P2RY2, KCTD21, EXTL3, IL15,
ZNF185, TFAP2C, DNAJB5, TNFAIP2, RNF19A, GCLC, ADAMTS15, ACOT11, CTSD, PCTP, LRRC8E, EGR3, GLDC, ORAI3, MMD, CSRNP1, MARCHF3, ARSI, GADD45A, VEGFA, LPAR6, HMOX2, STEAP3, MED24, SMIM29,
SHLD1, MIR100HG, TRIOBP, ATOSA, POLD4, TRAF4, ANKRD39, SEMA6D, ALOX5AP, RNF39, GPRC5A, MED20, IDH2, NFKBIA, TRRAP, FOS, CST6, CHST11, IER5L, TCF7L2, MAPK6, BARX2, PITPNC1, NINJ1, PTPN14,
ROM1, TIMP4, NR4A2, ADGRE5, NET1, RHPN2, LOC101928837, PLA2G10, SYNC, SLC37A2, GATA2, PMEPA1, CRABP2, MOK, SPEN, MAFB, PRSS22, PDPN, ARHGAP5-AS1, MCAM, TINAGL1, ARHGEF16, TRIM38, CDH1, IRS1,
ZNF436, PTGS2, ADM, HYCC1, ZBTB38, C11orf68, FAM43A, RAD51L3-RFFL, SMAD3, SEMA3B, TPST1, IFITM10, RMI1, WNT5A, NUDT18, RAP1GAP2, KIAA1958, AGO2, RAD9A, BMAL1, CLMN, EHD1, CYP4F11, INPP1, TWIST2,
KLK6, ETNK2, MOSMO, SACK1B, EHBP1L1, PLCD4, AMZ1, INTS6L, ABHD8, IL1B, RAET1E, ARL5B, LYPD3, GRHL2, VSIR, CYP24A1, REEP4, METRNL, PROSER2, KLHL26, VPS37B, KRT16, CALML3, ARHGEF37, SLC46A1,
PSD3, RMDN3, ABCA1, LOX, TMEM37, RASSF5, IGFBP6, PLAU, ARRDC4, ID3, BHLHE40, RNF149, PTGES, DUSP1, WDSUB1, GEM, TSLP, KCNN4, RHOF, AQP3, CYTH1, KIT, KIF3C, EPHB6, SUSD6,
CLCF1, KCNJ2, KCTD12, TXNRD1, MICAL3, FOCAD, PDGFA, CRLF1, TMEM184A, CARD6, PTPN1, RNF24, SLC12A7, EOMES, HRH1, ALAS1, GATA6, PLCD3, TSKU, SNX8, FAT2, ZFYVE1, NRIP1, MEX3B, SLC1A1,
AIFM2, EHBP1, CRISPLD1, NKD1, SH3TC1, CD1D, NIPAL4, ELAPOR2, SEMA4B, ABLIM3, MTMR3, LOC284837, TMCC3, FAM89B, UCA1, LHFPL2, LOC440173, IRX4, PXDN, ZNF165, TGFB2, SERPINB1, BGLAP, FERRY3, INPPL1,
C6orf132, MAPK13, IGFBP3, AKR1C1, LDLRAP1, LYPD5

Down-regulated or lower (219):
ABCG1 ABHD17C ADORA2B AJUBA AMIGO2 APCDD1 ARHGAP18 ARHGAP45 ARHGEF19 ARHGEF3 ARL9 ARSJ ASPHD2 BCL11B BEND3 BMAL2 C1QTNF2 C4orf36 CCDC138 CCN1 CCND1 CCNJL CDC42EP3 CHAC1 CHST15
CHST2 CIART CIMAP1C CITED2 CLDN1 CXCL16 CXXC5 CYP27B1 DAPK1 DEPDC7 DLK2 DNAJB2 DOK7 DUSP5 DUSP6 DUSP7 DUSP9 EDN1 EFNA1 EFNA3 EFNB1 EFNB2 ELAVL2 ELOVL4 EPHA7
EPHB3 EPN3 ETS1 ETS2 EVA1A F2R F2RL1 F3 FAM117A FAM217B FGFBP1 FHDC1 FIBIN FJX1 FLI1 FLRT2 FNIP2 FOXO6 FRMD5 FST FUT1 GCH1 GCNT1 GCOM1 GJB2
GLUL GPSM2 GREM1 HERC5 HHIP-AS1 HLF HMGCS1 HOXC13 IER3 IFIT1 IL1A IL6 INHBA IRX3 ISL1 ITPRIP JAG1 JAG2 KCNJ15 KCTD14 KLF6 KLHL15 KLHL25 KLRG2 LGALSL
LIPT1 LITATS1 LOC100506718 LOC100510377 LOC101927746 LOC284023 LOC729680 LRIG3 LTB4R LYPD6 LYSMD4 MARCHF4 MARCKS MARS2 MIR503HG MLPH MRGPRX3 MSANTD2 MYD88 NCR3LG1 NDRG1 NEDD4 NEFL NUAK1 NUAK2
OSBPL6 PABPC4L PAG1 PAK1IP1 PALM2AKAP2 PCDH7 PCSK1 PDGFC PDP1 PDP2 PER1 PHACTR3 PHLDA1 PIK3IP1 PIP4P2 PJA1 PKP2 PLD6 PLEKHA1 PLK2 PLPP3 PLSCR4 PPP1R3C PRICKLE1 PRKCQ
PRR16 PTGER4 PTHLH PTPRZ1 PXK PXN-AS1 PYCR3 RASSF10 RBBP8 RELB RERG RGS2 RHOBTB1 RHOBTB2 RNF144B SCG5 SERPINB13 SERPINB2 SERPINB3 SERTAD4 SESN2 SESN3 SH3RF1 SH3RF3 SHISA9
SLC16A9 SLC19A2 SLC6A15 SMAD9 SMIM10L2B SNAI2 SNHG12 SOCS2 SOSTDC1 SOX9 ST3GAL5 STC2 SULT1E1 TAF1A TCF7L1 TFPI2 TGFBR3 TGM1 THBS1 TIPARP TMEM120B TMEM64 TMTC1 TNFAIP3 TPBG
TRAM2 TRAM2-AS1 TRIB2 TRIB3 TSC22D3 UBTD1 VAV3 VDR VEGFC VWA5A WDR43 WNT7A ZBED2 ZBTB16 ZDHHC23 ZFP36L2 ZNF281 ZNF514 ZNRF3

Set: alfacalcidol 5282181 human GSE15947 sample 3362
Study: GSE15947
